Organism: Homo sapiens
Source: Enrichr library LINCS L1000 Chem Pert
Set type: genes differentially expressed after treatment with a drug or compound
Resource: https://clue.io/

Up-regulated or higher (148):
- AAK1 (AP2 associated kinase 1)
- AASS (aminoadipate-semialdehyde synthase)
- ABCD3 (ATP binding cassette subfamily D member 3)
- ADAMTS7 (ADAM metallopeptidase with thrombospondin type 1 motif 7)
- ADCYAP1 (adenylate cyclase activating polypeptide 1)
- AKR1B1 (aldo-keto reductase family 1 member B)
- AMDHD2 (amidohydrolase domain containing 2)
- ANGPTL2 (angiopoietin like 2)
- ANKRD36BP2 (ankyrin repeat domain 36B pseudogene 2)
- AP2S1 (adaptor related protein complex 2 subunit sigma 1)
- APOO (apolipoprotein O)
- ARHGAP28 (Rho GTPase activating protein 28)
- ARHGAP33 (Rho GTPase activating protein 33)
- ARHGAP35 (Rho GTPase activating protein 35)
- ARID5B (AT-rich interaction domain 5B)
- ARRB2 (arrestin beta 2)
- ASAP2 (ArfGAP with SH3 domain, ankyrin repeat and PH domain 2)
- ATP11A (ATPase phospholipid transporting 11A)
- ATRX (ATRX chromatin remodeler)
- AURKA (aurora kinase A)
- BAP1 (BRCA1 associated deubiquitinase 1)
- BATF (basic leucine zipper ATF-like transcription factor)
- BCLAF1 (BCL2 associated transcription factor 1)
- BTD (biotinidase)
- BZW1 (basic leucine zipper and W2 domains 1)
- C11orf71 (chromosome 11 open reading frame 71)
- C1QB (complement C1q B chain)
- CACNG4 (calcium voltage-gated channel auxiliary subunit gamma 4)
- CACNG5 (calcium voltage-gated channel auxiliary subunit gamma 5)
- CAPN10 (calpain 10)
- CARMIL1 (capping protein regulator and myosin 1 linker 1)
- CASQ1 (calsequestrin 1)
- CCDC59 (coiled-coil domain containing 59)
- CCDC6 (coiled-coil domain containing 6)
- CCDC81 (coiled-coil domain containing 81)
- CCNA1 (cyclin A1)
- CCND2 (cyclin D2)
- CD44 (CD44 molecule (IN blood group))
- CEACAM21 (CEA cell adhesion molecule 21)
- CEP72 (centrosomal protein 72)
- CHCHD7 (coiled-coil-helix-coiled-coil-helix domain containing 7)
- CHD7 (chromodomain helicase DNA binding protein 7)
- CHD8 (chromodomain helicase DNA binding protein 8)
- CHMP4A (charged multivesicular body protein 4A)
- CILP (cartilage intermediate layer protein)
- CSTF2T (cleavage stimulation factor subunit 2 tau variant)
- CTBP1 (C-terminal binding protein 1)
- CUL5 (cullin 5)
- CYSLTR2 (cysteinyl leukotriene receptor 2)
- DEXI (Dexi homolog)
- DKK3 (dickkopf Wnt signaling pathway inhibitor 3)
- DLX2 (distal-less homeobox 2)
- DNAAF2 (dynein axonemal assembly factor 2)
- DNASE2 (deoxyribonuclease 2, lysosomal)
- DNTTIP2 (deoxynucleotidyltransferase terminal interacting protein 2)
- DTNA (dystrobrevin alpha)
- ECH1 (enoyl-CoA hydratase 1)
- EDEM3 (ER degradation enhancing alpha-mannosidase like protein 3)
- EGFR (epidermal growth factor receptor)
- ELAC2 (elaC ribonuclease Z 2)
- EN1 (engrailed homeobox 1)
- ESR1 (estrogen receptor 1)
- FRY (FRY microtubule binding protein)
- GCFC2 (GC-rich sequence DNA-binding factor 2)
- GLP2R (glucagon like peptide 2 receptor)
- GM2A (ganglioside GM2 activator)
- GPC1 (glypican 1)
- GPR107 (G protein-coupled receptor 107)
- GPR22 (G protein-coupled receptor 22)
- GRM5 (glutamate metabotropic receptor 5)
- GRWD1 (glutamate rich WD repeat containing 1)
- GTSE1 (G2 and S-phase expressed 1)
- GZMA (granzyme A)
- H4C4 (H4 clustered histone 4)
- HAVCR1 (hepatitis A virus cellular receptor 1)
- HEMK1 (HemK methyltransferase 1, mitochondrial release factors N(5)-glutamine)
- HNF4G (hepatocyte nuclear factor 4 gamma)
- HNRNPAB (heterogeneous nuclear ribonucleoprotein A/B)
- HOXA1 (homeobox A1)
- HSPA1L (heat shock protein family A (Hsp70) member 1 like)
- IER3IP1 (immediate early response 3 interacting protein 1)
- IL22RA1 (interleukin 22 receptor subunit alpha 1)
- ITGA2B (integrin subunit alpha 2b)
- ITGA5 (integrin subunit alpha 5)
- ITGA6 (integrin subunit alpha 6)
- JPT2 (Jupiter microtubule associated homolog 2)
- JUN (Jun proto-oncogene, AP-1 transcription factor subunit)
- KIF5C (kinesin family member 5C)
- LAP3 (leucine aminopeptidase 3)
- LDAH (lipid droplet associated hydrolase)
- LEPR (leptin receptor)
- LOC644450
- LOX (lysyl oxidase)
- MBNL1 (muscleblind like splicing regulator 1)
- MPIG6B (megakaryocyte and platelet inhibitory receptor G6b)
- MYOZ2 (myozenin 2)
- NABP1 (nucleic acid binding protein 1)
- NARS2 (asparaginyl-tRNA synthetase 2, mitochondrial)
- NPM1 (nucleophosmin 1)
- NPR2 (natriuretic peptide receptor 2)
- NR0B1 (nuclear receptor subfamily 0 group B member 1)
- NR0B2 (nuclear receptor subfamily 0 group B member 2)
- NUDT21 (nudix hydrolase 21)
- NUSAP1 (nucleolar and spindle associated protein 1)
- OGFRL1 (opioid growth factor receptor like 1)
- OPN3 (opsin 3)
- OTOF (otoferlin)
- PAGR1 (PAXIP1 associated glutamate rich protein 1)
- PGRMC1 (progesterone receptor membrane component 1)
- PKP3 (plakophilin 3)
- PNLIPRP2 (pancreatic lipase related protein 2 (gene/pseudogene))
- PPCDC (phosphopantothenoylcysteine decarboxylase)
- PPIL2 (peptidylprolyl isomerase like 2)
- PRCP (prolylcarboxypeptidase)
- PRKAG2 (protein kinase AMP-activated non-catalytic subunit gamma 2)
- PSIP1 (PC4 and SRSF1 interacting protein 1)
- PWP1 (PWP1 homolog, endonuclein)
- RBMS1 (RNA binding motif single stranded interacting protein 1)
- REG1CP (regenerating family member 1 gamma, pseudogene)
- RGS10 (regulator of G protein signaling 10)
- RRP1B (ribosomal RNA processing 1B)
- SIRT3 (sirtuin 3)
- SMYD3 (SET and MYND domain containing 3)
- SNRPD1 (small nuclear ribonucleoprotein D1 polypeptide)
- SORBS1 (sorbin and SH3 domain containing 1)
- SSBP2 (single stranded DNA binding protein 2)
- SUB1 (SUB1 regulator of transcription)
- TBC1D1 (TBC1 domain family member 1)
- TCF12 (transcription factor 12)
- TFPI (tissue factor pathway inhibitor)
- TGFB2 (transforming growth factor beta 2)
- TLCD3A (TLC domain containing 3A)
- TMEM106C (transmembrane protein 106C)
- TNFRSF25 (TNF receptor superfamily member 25)
- TPI1 (triosephosphate isomerase 1)
- UBE2C (ubiquitin conjugating enzyme E2 C)
- URI1 (URI1 prefoldin like chaperone)
- UTP14A (UTP14A small subunit processome component)
- VCAM1 (vascular cell adhesion molecule 1)
- VWA7 (von Willebrand factor A domain containing 7)
- WASHC3 (WASH complex subunit 3)
- ZBTB3 (zinc finger and BTB domain containing 3)
- ZC3H7B (zinc finger CCCH-type containing 7B)
- ZKSCAN5 (zinc finger with KRAB and SCAN domains 5)
- ZNF148 (zinc finger protein 148)
- ZNF512B (zinc finger protein 512B)
- ZNF862 (zinc finger protein 862)
- ZWINT (ZW10 interacting kinetochore protein)

Down-regulated or lower (105):
RERGL, IL6, ZNF365, GZMK, EIF1AX, GABRR2, HOXD10, EP300, ART3, MOG, FOXG1, CALM1, ASB1, AMACR, KCNK7, MVB12B, CHIC2, CD63, CCNL2, FAP, EPAS1, ALPG, ALDH9A1, DHX16, GRK1,
CENPC, CRY2, CAMK2B, TMEM109, CASP3, CEACAM5, GJB3, CEBPD, KDSR, CUL4B, ALDOA, PRR5, CTSE, FPR3, LDLRAP1, NPRL2, STAT5B, PFKL, ADAM17, ANKRD12, B3GALNT1, MISP, KPNB1, H2BC8, BFAR,
DYNC2LI1, ABCA2, HSPA13, FLT1, CTSD, IGFBP6, EGFR, NPEPL1, ADH1B, GYS1, DOCK6, BLOC1S1, CASP1, ATP6V1C1, GNB1, HFE, BICD2, CDC6, HYOU1, GAR1, TAT, PCM1, MELK, GABPB1-IT1, RPL18,
DAXX, ABCG1, CEACAM6, OGT, CANT1, NR2C2, BLVRA, EML3, DCSTAMP, SNHG20, FGFR3, EFCAB11, ARHGAP15, FAM53B, CD81, HSPH1, LOC647070, LYRM1, ABHD6, BNIP3L, CDC45, AOX1, DMAC2L, CHD3, P2RY13,
AMIGO2, BRCA2, CLEC1B, ASGR2, BHLHE40

Gene list: CPC015 A375 6H-proscillaridin a-10.0
